Organism: Homo sapiens
Source: Enrichr library LINCS L1000 Chem Pert
Set type: genes differentially expressed after treatment with a drug or compound
Resource: https://clue.io/

Up-regulated or higher (79):
AAK1 ACO2 ALDOB AMT AMZ2 ANKRD12 APEH APOA1 ARFGAP1 ARHGDIA ARMH3 B4GALT3 BAZ2A BCKDK BCL10 BID BTN2A2 CANT1 CAPRIN1 CASKIN2 CCL2 CD33 CD8B CDHR1 CDX1
CENPI CEP68 CEP97 CHN1 CLIP1 CLN3 CLU CNOT4 DBP DEPDC1 DNTTIP2 DPF2 EIF4B ELOVL6 ENSA EP300 ERLIN1 FAM234B GATA1 GMPPA GYS1 HSPH1 IDUA IFNA14 IFNA2
IGHM ITGA2B ITGBL1 KAZN KCNK10 KDR KRT5 LINC00472 MELK MIA2 MVB12B NMT1 NOC2L NR0B1 NR0B2 NR2E3 OR10J1 PDGFRA PTK2B SEC22B SMC1A STX1A SYNGR3 TCF7 TSFM
UBE2L6 WASHC3 ZNF79 ZNF862

Down-regulated or lower (45):
- ABCC5 (ATP binding cassette subfamily C member 5)
- ADAMTS7 (ADAM metallopeptidase with thrombospondin type 1 motif 7)
- ALPL (alkaline phosphatase, biomineralization associated)
- ANAPC5 (anaphase promoting complex subunit 5)
- AP2S1 (adaptor related protein complex 2 subunit sigma 1)
- AQP7 (aquaporin 7)
- ARID4B (AT-rich interaction domain 4B)
- ARSD (arylsulfatase D)
- ATP8B2 (ATPase phospholipid transporting 8B2)
- AZU1 (azurocidin 1)
- BCKDHB (branched chain keto acid dehydrogenase E1 subunit beta)
- CACNB1 (calcium voltage-gated channel auxiliary subunit beta 1)
- CALU (calumenin)
- CCNH (cyclin H)
- CDC42EP4 (CDC42 effector protein 4)
- CDK2 (cyclin dependent kinase 2)
- CLINT1 (clathrin interactor 1)
- COL4A3 (collagen type IV alpha 3 chain)
- COMMD8 (COMM domain containing 8)
- COPS8 (COP9 signalosome subunit 8)
- COX5A (cytochrome c oxidase subunit 5A)
- CSPG4 (chondroitin sulfate proteoglycan 4)
- CUL4B (cullin 4B)
- CYP4F11 (cytochrome P450 family 4 subfamily F member 11)
- DNMT1 (DNA methyltransferase 1)
- DYRK1B (dual specificity tyrosine phosphorylation regulated kinase 1B)
- FAM149B1 (family with sequence similarity 149 member B1)
- FFAR2 (free fatty acid receptor 2)
- FRZB (frizzled related protein)
- GALE (UDP-galactose-4-epimerase)
- GALR3 (galanin receptor 3)
- GCLC (glutamate-cysteine ligase catalytic subunit)
- GGA2 (golgi associated, gamma adaptin ear containing, ARF binding protein 2)
- GRK4 (G protein-coupled receptor kinase 4)
- GZMK (granzyme K)
- HEATR1 (HEAT repeat containing 1)
- ITCH (itchy E3 ubiquitin protein ligase)
- PDE4DIP (phosphodiesterase 4D interacting protein)
- PPP6R1 (protein phosphatase 6 regulatory subunit 1)
- RAB3GAP2 (RAB3 GTPase activating non-catalytic protein subunit 2)
- RAI14 (retinoic acid induced 14)
- SFRP1 (secreted frizzled related protein 1)
- STK10 (serine/threonine kinase 10)
- TALDO1 (transaldolase 1)
- WHRN (whirlin)

Gene list: CPC006 PL21 6H-elesclomol-10.0
